Gene list: SA-1921783
Species: Homo sapiens
Database: Enrichr library LINCS L1000 Chem Pert Consensus Sigs
Set type: genes differentially expressed after treatment with a drug or compound
Resource: https://maayanlab.cloud/sigcom-lincs/#/Download

Up-regulated or higher (246):
AKR1B10 ABLIM1 TYROBP SOX9 GZMK CYP4F3 BID TP63 CCN3 CST3 FKBP11 CCNB1 RAB11A NUP62CL NUSAP1 PLAU SRSF5 PAN2 SERINC5 TSPAN13 EPB41L4B NELL2 PDGFRL KDM6A ADAMDEC1
RGS13 PLEK2 COL10A1 PARP2 TGIF1 CSTA SRPX BIRC3 TRIM29 GATA6 CLC ELF1 WWC3 MSL2 FXYD3 CLU MOCOS ATMIN IRF6 FA2H CRIP1 CTSS TSPAN8 NCK1 SFRP4
CXCL12 NRIP1 PI3 EPCAM MTUS1 JMJD1C LYZ REEP5 APOD PSMB9 DLG5 RARRES1 TSPAN31 SLC31A2 COG2 S100A12 SMC1A MMP12 SERPINB3 LSM8 EPHX2 LCK VPS13C MCUB ITK
CRISP3 COL11A1 DSE REG1A CD27 FCER1G TST ASAH1 CD8A RAD23B ZNF711 SERPINB9 GREM1 SYNE2 SPINT2 F5 CRISPLD2 NPY1R PERP LCN2 DSG2 TRIB1 AMIGO2 S100P PALLD
ITGA6 RAB25 S100A11 BUB3 PIP LY96 PIK3IP1 DDIT4 IKZF1 TRAPPC2 HLA-DQB1 GNLY TXNIP TNFRSF17 COL14A1 SAT1 G3BP1 GALNT3 PLXNC1 AEBP1 DACT1 DUSP5 AGR2 PF4 GZMA
MAP7 CD3D CSGALNACT1 SULT1C2 S100A10 TCN1 CCL19 ARGLU1 CDCA4 SESN1 ALDH1A1 RAB38 MORC4 BLNK PTCH1 LEF1 ZHX2 CHAC1 FERMT1 SERPINB5 CLEC7A EIF2S3 HSPA6 TM9SF2 CDK4
SLC24A3 LSM5 SHTN1 TBC1D4 BACE2 SERPINB1 LGALS4 F13A1 ASPN BCL11B PRDX2 CKS2 G0S2 ELANE LTB FGF13 SLC6A14 CCDC69 MGP EIF4B ME1 CYBB PYCARD MAP1LC3B NUPR1
SIRT1 CFD OLFML2B DSP ANXA3 OGT PLGRKT VAMP1 TRIM16 GPX2 HEPH SLC30A1 P2RY14 GAS1 NOTCH3 KLRK1 SKAP2 TXNL4B PDGFA BANK1 S100A14 NPL FABP4 TBX3 PDCD4
MRPS16 PSAP HACD3 QPCT SFRP1 CHEK1 HDGFL3 KLF2 MS4A1 CBR3 IL7R ADIPOQ KRT19 IFITM1 HDAC4 GPR137B ISCU DDX3X C1S CXCL5 GPATCH8 COL15A1 POU2AF1 AGTR1 GCH1
MT1X BTG1 TM4SF4 BHLHE41 RRAGD SERPINB4 FCN1 S100A8 MAFB NR0B1 MARCKS S100A9 HOXC6 CCN1 ADGRG2 MMP9 FGL2 NKG7 AZIN1 FYB1 LXN

Down-regulated or lower (248):
A2M, ABCC4, ACTC1, ACTG2, ADAM9, ADGRF5, ADORA2B, AHSG, ALB, ALCAM, ANGPT1, ANPEP, AOC1, APLP1, APOC2, AQP1, AQP4, ASCL1, ASRGL1, ATP11B, B4GALT5, BBOX1, BCAM, BCL3, BHMT2,
BIN1, BTBD3, C1QL1, C4BPA, C5, CADM1, CBS, CDC42EP3, CDH2, CDH6, CEMIP, CETN3, CFI, CIT, CKB, CKM, CLDN10, CLEC2B, CLIP3, CNN3, COL1A2, COL9A2, CP, CPM, CRYAB,
CRYM, CSPG5, CTR9, CX3CL1, CXCL14, CYB5R3, DAPK1, DDX3Y, DLC1, DOK5, DPYD, EIF1AY, EIF5B, EMP1, EMX2, ENC1, ENG, ENO1, EPN2, EPS8, FABP7, FAM107A, FAM171A1, FARP1, FGFR3,
FGG, FOLR1, FOXG1, FRMD4B, FZD5, GFAP, GGH, GGT1, GGTLC1, GNAS, GOLGA2, GPC1, GPM6A, GPR37, GRIA2, GUCY1A1, GYS1, HDAC9, HEY1, HIP1, HLX, HMG20B, HOXB2, HOXD1, HP,
HPCAL1, HPD, HPGD, ID1, IDH2, IFIT1, IFT57, IGF1, IGSF3, IL1RAP, IMPA2, INA, INPPL1, ISG15, ITGAE, KDM5D, KIF3B, KIT, LAMA4, LAMP3, LAPTM4B, LMO3, LRRC17, LY6E, LYPD1,
MAGEA3, MAGEA6, MAN2B1, MCCC1, MCM3AP, MECOM, MET, MFSD12, MGLL, MOXD1, MSLN, MT1E, MT3, MUC16, MX2, NCAN, NES, NETO2, NFIC, NFIL3, NID1, NNAT, NPR3, NPTX1, NPTX2,
NR2F1, NSF, NSMF, NUP62, ORM1, OSMR, OXTR, P3H2, PAEP, PCOLCE2, PCSK1N, PDGFC, PDGFRA, PDZD2, PEA15, PEG10, PFKP, PGAM1, PITRM1, PKM, PLA2G15, PLAGL1, PLCB1, PLD3, PLEKHB1,
PLIN2, PLPPR4, PNMA2, PPP2R3A, PRAME, PRKACA, PRPF4, PRSS21, PSMA7, PTDSS1, PTGER2, PTH2R, PTN, PTPN7, PTX3, RBP4, RBPJ, RFTN1, RNF167, RPS4Y1, RPS6KA2, RTN2, SASH1, SCGB1A1, SCNN1A,
SDC2, SEMA5A, SERPINB2, SFTPA2, SFTPB, SFTPC, SFTPD, SLC2A5, SLC34A2, SLC4A4, SLN, SMAD6, SMPD1, SMYD3, SNAP25, SOX11, SOX17, SPATS2L, SPINK5, SPON1, SSBP2, STEAP3, SV2A, TBCB, TCIM,
TF, TFPI, TGFB1, TKTL1, TMED5, TMEM158, TREM1, TRHDE, TRIM24, TRIP6, TSPAN3, TUBB, TUBB2B, UCHL1, WDR1, WFDC2, WIF1, WWTR1, YTHDF1, ZEB1, ZIC1, ZNF395, ZNF512B
